# BRD-K61520618

Organism: Homo sapiens
Source: Harmonizome dataset LINCS L1000 CMAP Chemical Perturbation Consensus Signatures
Set type: small molecule perturbation
Association: gene-small molecule associations by differential expression of gene following small molecule perturbation
Measurement: gene expression by L1000 assay

Increased expression (288):
EPHB4, ITGA1, CYP3A4, AOC3, F9, TAF1, PAFAH1B1, MTTP, HAO1, F12, PLS3, C8A, COL4A1, WNT2B, SREK1IP1, HSD17B6, SLC2A2, SERPINC1, C8B, NR1I3, CFHR5, ARHGAP6, SHISAL1, NID1, SNRPF,
FCN3, PTPRK, SERPINA10, SULT2A1, GADD45A, C6, AGGF1, CYP2A6, ATP5F1D, LUM, TXNL4B, COL3A1, SLC10A1, SLC6A1, HYAL1, HPR, EDNRA, BAAT, RHCG, IL36G, APCS, ADH1A, ESF1, VTN, AICDA,
NRG1, F11, GCKR, FSTL3, LTA, TRIB3, F2, AGXT, ADH1B, DMRT1, SLC27A5, PRMT2IP, CYP1A2, ASGR1, CPS1, RAB23, CPN1, CDK9, RGN, ZEB1, EPHB1, DESI1, SPP2, FKBP14, VPS72,
CFHR4, MUC13, GYS2, XYLT1, VGLL3, CERT1, KCNJ8, UGT2B4, PSD4, PON1, COL4A2, PPARA, CAMK4, SMG1, TM4SF4, NR1D2, NACC2, C9, GREM1, PRKG1, AKR1C4, MAU2, BHMT2, GRK5, RARA,
COL1A2, PCP4, PDE6H, GPR35, CPB2, CCL7, HTR2A, EGFL7, HPX, PLG, CDC42EP3, GGA3, GCGR, CDO1, RGS5, CCL16, GGCX, GRIK3, SOX15, COL5A1, CETN3, PAXIP1, SLC43A3, F5, TBCA,
LPAR2, LPA, FABP1, CYP2D7, CPN2, SERPINF2, RNPS1, AFM, THPO, ABCG5, TULP2, CNGB1, THBS2, PDE8B, CRX, NR0B2, IL33, SIRT4, MYH11, COLEC10, CYP2C9, CSF2, APOF, SOX12, SLC34A1,
H2AZ2, APOC3, SLC4A2, PLSCR4, LAMA4, KRT24, SPARC, KLF7, PCDHGA10, CACNA1C, KNG1, SHBG, LECT2, RAD23A, SERPING1, IRF9, NSA2, AKAP13, SZRD1, PROC, CFHR2, GATAD2A, MYO5A, NOL11, PSG4,
MALL, ZXDB, ALDOB, COL1A1, BGN, ANGPTL3, PSG6, NUP85, HGF, UTF1, MAT1A, TRPC4, LAMB1, ASPN, MBL2, CRHBP, POGLUT2, RABGAP1, SNRPB, DENND2B, PURG, ORAI2, RNF121, GNA12, GIP,
PDXK, CLDN5, APOA1, MRGBP, SLC22A7, PDGFRB, DSG3, TNFAIP1, ELK4, LGALS4, CYP3A7, AADAC, ARHGAP35, AP4E1, PCDHGA1, C7, TSPAN2, TM4SF20, CHRM3, SMTN, TAF1B, FGF7, NBEAL2, USP16, TTR,
ITIH1, GPSM2, NCOA3, RPE65, ADGRE2, HIGD1B, SOCS7, CALD1, TNFSF8, BPTF, WWC2, SPARCL1, CANT1, CYP3A43, CDYL, C4BPB, MTSS1, AKAP1, CCND2, SLC38A4, ADA, CCIN, ALKBH4, NUBP2, GTF3C4,
ARHGEF38, CLEC2D, UBE3C, C8G, IL12B, MAP2, MMP10, BMP10, RAP1A, CHIT1, FXYD6, EIF2S3, LIPG, SLCO4A1, KHDRBS2, RASL12, GRB2, ALAS1, WNT3, TPM4, PTMS, CAMK2N1, GMEB1, TNFRSF8, OTC,
BAALC, MAPK6, KCTD15, THOC6, PRKAB2, THBS1, COA7, OPCML, IDH3B, PDLIM7, IL26, SLC3A1, DNAJB5

Decreased expression (213):
FDFT1, TSPYL1, FIG4, NAAA, MTHFD2, GPRC5D, PRKAR2B, YWHAB, UBR7, P2RY14, KLRK1, G3BP1, DHRS2, RNASET2, CD8A, TPK1, KLRD1, PPP1R7, PCNX2, NUCB2, TTC21B, TMEM62, TBX19, ANAPC5, MPPE1,
PMEL, F13A1, ELF5, APOD, UBE4A, SLC29A3, LAMA1, CIITA, SHTN1, CA5B, SCUBE2, ADCYAP1R1, DAB2, MCM9, LRPAP1, BIRC3, FRMD4A, RTN1, GALC, MYCL, MSRA, TYRP1, ADAMTS9, CD160, ACSF2,
TMEM243, ALDH5A1, TMEM97, NSF, PGRMC1, RPS27A, CAPN3, HHAT, TPPP3, CD1C, HEY2, ZSCAN18, RLN2, HLA-DMA, CLEC4A, POM121L2, PADI2, GPR143, RGS9, PCTP, CCNO, PLGRKT, AACS, ATM, FRAS1,
CIT, SLC13A3, L3MBTL1, CHEK2, ASAH1, PAFAH2, KYNU, RPS3A, SYT1, EBLN2, AGMAT, TBC1D30, SEMA6D, PNP, OVGP1, RPL37, MFAP3L, MYOM2, KCTD9, DCLRE1C, SFRP1, TLR3, SNX29, FAM111A, XCL1,
TPM1, RFX5, OSTM1, ALPG, CFAP44, SLC68A1, DHRS7, PATJ, SLC35A2, CCNG2, PTTG1IP, BLCAP, GPATCH2, RAMP3, SNF8, CYFIP2, PPCS, NPL, ADCK2, HMGN2, C1orf115, TTLL3, SCCPDH, KCNMB3, PAK3,
RASGRF1, MAGED2, HLA-DOB, SV2C, KCNA4, EPRS1, MAN2B2, SLC30A9, ANKZF1, WHRN, GPR6, UBE2A, C11orf21, SLC24A1, MAP2K6, ZBTB24, CHN1, HLA-C, CD207, ZNF839, SMIM14, PPT1, RPL6, RHD, FAM174B,
SERTAD3, CAPN9, KIAA0513, DNAJC10, BCL2L13, COQ8A, SCGB1D2, FAM171A1, CD180, CUL4B, ZNF451, SCAND2P, PIR, ARPP21, CTPS2, TYR, CDH1, REPS2, TBX10, YIPF6, ACSBG1, WIF1, CD1A, FCER1A, PIP,
DNAH9, MCOLN3, CPNE3, ALOX5, VAMP8, CHIA, FGL2, RAB5B, TGFA, TARP, TMCO1, MICA, CCNJ, EGLN3, EGOT, HPS1, FMO1, SERHL2, IDH1, PRKG2, TXK, TLX1, ABCA5, ITM2B, SCTR,
CSF2RB, PTGS1, KLF8, FBXW4P1, CD209, HLA-DQB2, MINPP1, TTC13, AGAP1, ACSM1, C5orf22, SPINT2, ERMP1
